Organism: Homo sapiens
Source: Enrichr library L1000 Kinase and GPCR Perturbations
Set type: genes differentially expressed after knockdown, knockout, mutation or overexpression of the named gene
Resource: https://clue.io/

Up-regulated or higher (300):
CHRNA2 ZFP64 PEX5 BTN1A1 MYH14 MZF1 TIMP1 SLC18A3 DHRS7 BTK INTS7 RFC1 HTR7P1 ASB1 EFL1 ACAN DRICH1 CEBPE SLC9A2 OPN1SW TNKS FAM114A2 GCKR TSPAN32 CACNA1B
APBB3 CRYBB3 AGAP2 TUBAL3 FGF8 POU5F1P3 ZNF710 ZPR1P1 CACNA1I SIRT5 NT5M GTF3C2 LRRN2 NHLH1 PACS1 SLC1A6 SPN PITX3 RHBG HERC4 ZNF446 CA7 SLC22A17 NEURL1 FAM153A
ANKS1B GRM4 AQR ALX3 ZNF324 TAF4B PSG3 TAF6L RSPH6A WNT8B MYCL TPSG1 RPS6 MOGAT2 PREX2 SCN2B IL25 SLC7A4 ING2 SGCD RPS3 HOXA6 HNF4G ZNF419 PHF3
KCNC3 TRIM26 GDF9 FBXW10B HCN4 GYPB RTEL1 SCAMP1 HAAO RAB40C LINC01565 SNAI1 MAG RNF6 RDH8 MCF2 VPS11 CACNA1G SORCS3 FKBPL HNF4A MAGEA8 DOCK5 PLPPR2 HTR5A
ZNF112 PEX3 ICAM1 RPS24 ITSN2 ZNF839 TAP2 TBX1 RHOG PIK3R2 SCNN1D PPARD FOXH1 NEU2 RNF8 RGS14 YIPF5 ZFR2 KIF26B CDK13 SLC28A2 HNF1A SLC13A2 LOC100131510 RPL6
HR44 TUBGCP2 PKNOX1 H2BC15 PCNX4 ZNF223 KCNA4 LY6G6E UBE3A SETDB1 SDK2 API5 AVPR1A DSC2 DRD3 LPCAT4 SIGLEC8 ZNF75D SP3P LDAF1 C3orf36 NPR2 NIPA2 CEACAM3 ZNF638
PPP1R11 TUBGCP4 GLE1 TECTA KLHL35 ZBTB22 FMNL1 RPLP1 YIPF4 ATF6B LARGE1 KDM4A MED7 IRS4 C6orf47 RPL7A MYCN YWHAH-AS1 TLL2 ADD2 C22orf46P ALX4 RRAGB ELAC1 PIWIL2
H4C6 ZNRF4 LBX1 KISS1 ZC3H14 SCAI RAB3GAP1 AP3B1 SULT1A2 DEF6 GDF5 PSG4 PLEKHH3 MMUT RING1 ATP2B3 SHC3 FN3K RAB40AL DGCR5 SCAND2P PRDM10 RPL13A FOXP3 CACFD1
GDPD3 IFNA6 MYCNOS VPS52 HTR4 CDC5L PALS1 PRUNE1 TMEM74B LOC730227 MEP1B CFAP70 GRIK4 VWA7 AVP BAK1 TMEM59L MGAT3 DDO LIN7C CYP2R1 ESPN NHERF4 GUCY2C IQSEC3
BTNL3 WSCD2 SSTR3 CRX CDYL MIEF1 C5AR2 HHLA1 N4BP1 NLRX1 CC2D1A ZNF770 KRTAP5-8 HYAL4 PIN1P1 ALPI RARG PRDM9 PAWR TAL1 GPR135 FRMD8 BCL2L10 CACNA1F EPOR
ZNF79 RXRB PDE12 NCR2 MSH3 UNC5B SLC15A1 ERC2-IT1 GRM2 LINC00652 RHD MROH9 LINC03124 GP9 GHSR GJA9 URB1 KEL RGR PDX1 TAS2R3 MYL5 CUL7 GLP1R MAGEL2
RPL37 NFKBIL1 KCNK10 ZNF214 AMPD3 SRF ATOSB HS3ST3B1 GIGYF2 TRIM10 PRDM13 KIF25-AS1 SLC8B1 KCNMB2 SMAD6 ONECUT1 HHLA2 THAP3 SEMA6C TMEM238L ZSWIM1 GPR4 OLIG2 STK3 AGFG2

Down-regulated or lower (300):
CSNK1G1, DENND6B, ADAM19, KRT8P12, EPS15L1, THOC5, CACTIN, SPAG5, SFMBT1, NIN, RPA2, PAK4, NCAPH2, HROB, ARID5A, DEFB126, CLOCK, CDT1, TAF1C, SLC6A16, GSN-AS1, EFCAB11, SAA3P, STX2, TNFRSF9,
SH2D3C, CEP43, POLR3F, STAB2, GDF11, SUPT6H, LRRC23, SLC38A12, UNC119, SNTB2, YY1AP1, ARIH2, NFX1, TUBA3D, CCHCR1, ACKR5, RNF126, PMS2P2, NME1, BRPF1, DGKD, HIVEP3, LPA, LILRP2, HIF3A,
SYT12, ROPN1B, RECQL5, JMJD7, FBXL2, MYEF2, TEX41, NUP54, PSMD13, AFF3, HNRNPUL1, TGFB1, SIM1, OTOR, LYZL6, GPN2, NGLY1, TAAR3P, TDG, C17orf75, CYP2A7P1, ERG, SARS2, MRPS12, COL4A3,
FER1L4, ARAP2, PRMT2, CPS1-IT1, PGP, GOLGA4, E2F1, TFIP11, DYM, ALG12, NDUFAF5, EXOC6B, SMARCD1, EWSR1, YY2, PES1, DHODH, HMGN2, ZSWIM8, DUS1L, SUPT5H, IFT122, COTL1, REPS1, TADA3,
APOF, PHGDH, RPS4Y1, APBA3, LIG3, SPP2, BDH1, GPATCH2L, LCAT, RNF31, C1orf174, SLC35A2, OAZ3, NCLN, GABPB1, POU6F1, AKAP13, TUBA3C, MARCO, SHPK, OSBPL10, HNRNPD, MYO9B, GNAT2, SH3GL1,
CEP72, RPN1, PPIA, MASP2, OR2H2, CD63, SMAD9, CD81, KCND1, ZNF335, LIMK1, IL2, KRT35, MKRN2, RHBDD3, TUBA1C, HSPB1, H3C1, ZIC4, BMP3, MAP3K14, GRM8, UGGT1, RFX3, NDUFB6,
TOP3A, NF1, PHF24, IL3, PDIA4, G6PD, CHAF1A, HUWE1, PTMS, ATP6V0A2, ZNF639, ACTL7B, NEK11, MMP27, HAUS5, UBE2C, HTR1D, LTBP4, RCOR3, GNAS, MTHFR, FLOT2, NUDC, TACR1, ABI2,
DAZAP1, PELP1, SLC49A3, KIR2DS5, MASP1, ANKMY1, PIK3R5, RAD54L, PSMC4, CLCN5, NMT1, NKX3-2, ARHGEF10, OCLM, PUF60, TBC1D1, PAGE1, LONRF3, DHX8, ELAC2, TBC1D29P, CDK1, TRAF1, PSMB6, SPDEF,
AZGP1P1, RBM19, CREBBP, TCF3, DNAJC16, KPNA1, ATF7IP, CASC3, ILKAP, USP19, ABCD4, ATG16L1, POLG, STOML1, IPPK, TIMELESS, IKBKB, GPX5, TRAV8-3, RAB7A, ISG20L2, YJU2, TMA7, FNDC11, FAM110D,
PHC3, POLR2J4, MIF, RASGRP2, TRAIP, IL9R, ALOX15, SDHB, JMJD6, FUS, CIAO1, SKP1, GOSR1, IGH, PCBD1, LARP4B, ELK4, ATXN2L, GTSE1, PGRMC1, FCN2, PDK3, BTBD7, DALRD3, SGSM3,
GUCA1B, TOPBP1, MLEC, MAGOH2P, FZR1, SMARCC1, NUMB, USP49, GALK1, CLTA, CLEC4M, ORC6, SLCO1A2, TNIP3, PSMC3IP, CADM4, PIGL, POMP, PRDM8, PRKAA2, RAB11FIP3, CNOT9, CYRIB, YES1, CCDC134,
TULP1, IFT27, LRRC40, SLITRK2, SMPD2, BLMH, PRAMEF10, FANCA, KDM4C, DCTN1, NPHP4, PLAAT2, ASL, TUBG2, PRKY, ATG10, SAP30, MTMR8, MELK, LOC100287483, WNT16, ANXA2P3, KCNC2, CEP135, CRYBB2P1

Gene list: STK39 knockdown 96h A549
